Gene list: CPC005 PC3 24H-calyculin a-10.0
Species: Homo sapiens
Database: Enrichr library LINCS L1000 Chem Pert
Set type: genes differentially expressed after treatment with a drug or compound
Resource: https://clue.io/

Up-regulated or higher (101):
- AKAP13 (A-kinase anchoring protein 13)
- AKAP8L (A-kinase anchoring protein 8 like)
- AKAP9 (A-kinase anchoring protein 9)
- AKT1 (AKT serine/threonine kinase 1)
- AOX1 (aldehyde oxidase 1)
- ARHGAP19 (Rho GTPase activating protein 19)
- ARL6IP4 (ARF like GTPase 6 interacting protein 4)
- ASPN (asporin)
- ATXN10 (ataxin 10)
- AVEN (apoptosis and caspase activation inhibitor)
- BMP3 (bone morphogenetic protein 3)
- BTD (biotinidase)
- BTNL2 (butyrophilin like 2)
- C11orf71 (chromosome 11 open reading frame 71)
- CAPN10 (calpain 10)
- CASP6 (caspase 6)
- CCDC15 (coiled-coil domain containing 15)
- CCDC40 (coiled-coil domain 40 molecular ruler complex subunit)
- CCKBR (cholecystokinin B receptor)
- CD24 (CD24 molecule)
- CDC14A (cell division cycle 14A)
- CDKN2D (cyclin dependent kinase inhibitor 2D)
- CDV3 (CDV3 homolog)
- CEP76 (centrosomal protein 76)
- CHD8 (chromodomain helicase DNA binding protein 8)
- CLDN7 (claudin 7)
- COL2A1 (collagen type II alpha 1 chain)
- COPZ1 (coat protein complex I subunit zeta 1)
- COPZ2 (coat protein complex I subunit zeta 2)
- CPOX (coproporphyrinogen oxidase)
- CYP4A11 (cytochrome P450 family 4 subfamily A member 11)
- DDT (D-dopachrome tautomerase)
- DDX31 (DEAD-box helicase 31)
- DKFZP434A062 (uncharacterized LOC26102)
- DMP1 (dentin matrix acidic phosphoprotein 1)
- DNAAF2 (dynein axonemal assembly factor 2)
- DOCK9 (dedicator of cytokinesis 9)
- DR1 (down-regulator of transcription 1)
- DRAM1 (DNA damage regulated autophagy modulator 1)
- DTNA (dystrobrevin alpha)
- EHD1 (EH domain containing 1)
- EMC7 (ER membrane protein complex subunit 7)
- ERBB3 (erb-b2 receptor tyrosine kinase 3)
- FOXC2 (forkhead box C2)
- GABBR2 (gamma-aminobutyric acid type B receptor subunit 2)
- GJB3 (gap junction protein beta 3)
- GRM5 (glutamate metabotropic receptor 5)
- GTF2E2 (general transcription factor IIE subunit 2)
- GZMA (granzyme A)
- HAVCR1 (hepatitis A virus cellular receptor 1)
- HOXB8 (homeobox B8)
- IFNGR1 (interferon gamma receptor 1)
- IFT74 (intraflagellar transport 74)
- IL12A (interleukin 12A)
- IL16 (interleukin 16)
- IL22RA1 (interleukin 22 receptor subunit alpha 1)
- ITGB3BP (integrin subunit beta 3 binding protein)
- ITPK1 (inositol-tetrakisphosphate 1-kinase)
- ITPR2 (inositol 1,4,5-trisphosphate receptor type 2)
- KCNJ16 (potassium inwardly rectifying channel subfamily J member 16)
- KIAA0509
- KLHDC8A (kelch domain containing 8A)
- KLRC3 (killer cell lectin like receptor C3)
- KRT4 (keratin 4)
- LAMC3 (laminin subunit gamma 3)
- LBP (lipopolysaccharide binding protein)
- LDLRAP1 (low density lipoprotein receptor adaptor protein 1)
- LUM (lumican)
- MTCL1 (microtubule crosslinking factor 1)
- MTMR7 (myotubularin related protein 7)
- NPTN (neuroplastin)
- NRIP2 (nuclear receptor interacting protein 2)
- NRIP3 (nuclear receptor interacting protein 3)
- NUP85 (nucleoporin 85)
- OGFOD1 (2-oxoglutarate and iron dependent oxygenase domain containing 1)
- PAX8 (paired box 8)
- PDE4DIP (phosphodiesterase 4D interacting protein)
- PDK3 (pyruvate dehydrogenase kinase 3)
- PHKB (phosphorylase kinase regulatory subunit beta)
- POU5F1P4 (POU class 5 homeobox 1 pseudogene 4)
- PPFIBP2 (PPFIB scaffold protein 2)
- PPP2R5D (protein phosphatase 2 regulatory subunit B'delta)
- PRAMEF11 (PRAME family member 11)
- PSG3 (pregnancy specific beta-1-glycoprotein 3)
- PTMA (prothymosin alpha)
- PTPN21 (protein tyrosine phosphatase non-receptor type 21)
- PTPRF (protein tyrosine phosphatase receptor type F)
- SLC5A6 (solute carrier family 5 member 6)
- SMC3 (structural maintenance of chromosomes 3)
- TBC1D9 (TBC1 domain family member 9)
- TCF12 (transcription factor 12)
- TCF3 (transcription factor 3)
- TERF2IP (TERF2 interacting protein)
- TOR1AIP1 (torsin 1A interacting protein 1)
- TOX4 (TOX high mobility group box family member 4)
- TPI1 (triosephosphate isomerase 1)
- UBQLN2 (ubiquilin 2)
- WASHC4 (WASH complex subunit 4)
- ZNF148 (zinc finger protein 148)
- ZSCAN32 (zinc finger and SCAN domain containing 32)
- ZWINT (ZW10 interacting kinetochore protein)

Down-regulated or lower (99):
EVA1B, CCHCR1, RPS6, TSC22D3, BMERB1, AKT3, DUSP22, CLEC4A, CRTC3, HNRNPL, CIB2, STIMATE, MIR9-1HG, COPB2, CYB5R4, CD8A, TLR4, ELK1, PIK3R4, DAG1, GRIN1, ZNF451, ARHGEF3, CRYZ, STK10,
SDHB, CLIC4, FZD7, ZNF586, LST1, INTS3, CCL5, SLC1A4, CD86, BMP7, DNAH3, KARS1, CEP97, BGN, BLK, QTGAL, AIF1, EBAG9, C3orf18, LYRM1, APC2, EHMT1, MACIR, EIF2B3, HDAC2,
SCARB1, BABAM2, LMF2, EMC8, CEACAM5, ADRB3, DNASE1L1, SAYSD1, HNRNPH2, PSME1, SZRD1, IDH2, MYBL2, BNC2, EEA1, CSNK1A1, ATXN7L1, CACNA1C, MTFR1, CENPN, FBXL6, LSR, ELAC2, DLK2, PAPPA2,
ASXL2, FAXDC2, CPNE1, BBS4, CDV3, RETREG2, KIF15, CDS2, CIZ1, AP5S1, AP1M2, DAXX, PSMG1, CYP3A43, BLCAP, PSME2, CDC40, GRB10, EYA2, HIRA, DIMT1, RTN2, CLTA, TARBP1
